# butyl hydroxybenzoate-4647

Organism: Homo sapiens
Source: Harmonizome dataset CMAP Signatures of Differentially Expressed Genes for Small Molecules
Set type: small molecule perturbation
Association: gene-small molecule associations by differential expression of gene following small molecule perturbation
Measurement: gene expression by microarray

Increased expression (100):
AAGAB ABCB6 AGXT AKAP5 ALOX15B ANGPT4 ASPHD1 CACFD1 CACYBP CCL19 CD163 CD300A CDHR5 CLEC4A COL9A3 COX6A2 CPN2 CRLF2 CRYGC CSHL1 CXCL13 CXCR2 CXCR6 CYP3A7 CYP4F11
DAB1 DYRK1A EPM2A F7 FCAR FCER1A FCGR2C FOXO4 FYB1 G6PC1 GALR2 GHRHR GLI2 HLF HSPA12A HTR7 IFNA8 IGL IL36RN IL5RA IQCC IRAK3 ITGB5 KCNE2 KCNF1
KCNH1 KLK13 KRT14 LARGE1 MATN3 MGAT3 MMP24 MUC4 NCR2 NOS1AP OSBPL7 PARP8 PCDHB13 PCDHGA11 PCYT1B PKLR PMFBP1 POM121L9P POU1F1 PTPN12 PYY RAPGEFL1 RGS6 S1PR1 SERPINB3
SEZ6L SIGLEC8 SLA SLC2A3 SLC6A2 SNCA SNTB2 SOX2 SPI1 SPINK5 SPTLC2 ST8SIA4 STK3 STX7 SUGP1 SWAP70 TAF1C TEF TLN2 TMEM140 TRAF3IP3 TRD VWA5A WSB1 ZHX3

Decreased expression (99):
ABCA3, ADAMTS1, ADCY6, AFAP1, ANKFY1, ANKZF1, ARHGEF11, ARRB2, BAK1, CA9, CCDC6, CDK3, CDT1, CEP112, CHM, CLDN4, CLUHP3, DCAF4, ERCC5, ERF, ETNK2, EXOC5, FBXW12, FGD1, FKBP1B,
FNTB, FZD8, GNA14, GPATCH2L, GPD2, GPRASP1, HIRA, HOXA4, IFIT2, IGSF3, INCENP, INF2, IPO8, JUNB, KCTD20, KDM7A, KIAA0753, KIFC1, KRT8P12, LIG4, LZTR1, MAN2C1, MBTD1, MBTPS2, METTL25B,
MFGE8, MOCS3, MOSPD3, MPI, NDP, NFKBIE, NFKBIL1, NPFFR1, NUS1P3, PACSIN3, PAK3, PARM1, PARP3, PGCKA1, PHC1, PLCB3, PLCD1, PLEKHO1, POLR1HASP, POMT2, PPP4R3B, PRKAA2, PRR4, ROM1, SARS2,
SCYL2, SEC14L2, SEMA3A, SETD6, SIX1, SLC17A5, SLC25A10, SLC39A7, SNTA1, STAC, TBL1XR1, TIMM50, TMBIM1, TMEM51, TRAPPC13, TWSG1, TXLNG, XPNPEP3, ZKSCAN3, ZNF16, ZNF227, ZNF552, ZNF711, ZNF76
